CPC019 MCF7 24H-BRD-K20123385-10.0
Homo sapiens, Enrichr library LINCS L1000 Chem Pert

Set type: genes differentially expressed after treatment with a drug or compound
Resource: https://clue.io/

Up-regulated or higher (44):
GAPDH, IDH2, PRDM16, GRM5, PRDM5, APOE, NOX1, OR10J1, SLC26A1, IDUA, JUN, PNP, ADH5, PPP1CA, B9D2, ALDH1L1, HNRNPA3, OPRM1, RTN3, PTK2B, TAF1A, AKR7A2, RREB1, DECR2, LAMB4,
UBQLN2, RASA1, CTRB2, CCND2, EI24, ASCL1, STK10, TMT1A, ITSN2, NFIB, RAD50, CAPN10, IFNGR1, ATP2B1, BCL7C, DUSP22, H2BC4, COL4A3, IFT81

Down-regulated or lower (27):
ALOX12 ANKLE2 ANXA3 ARL1 ASGR1 ATP8B4 BCAR3 BZW1 CAT CES3 CNOT4 COL5A1 DUSP3 EED EIF4EBP1 FMO2 FOLH1 FXYD3 GPX7 GUCY1A2 LAGE3 LSR MYL9 PLEKHH3 PTPN21
RAB11FIP2 STAT5B
